Organism: Homo sapiens
Source: Harmonizome dataset Carcinogenome Chemical Perturbation Carcinogenicity Signatures
Set type: small molecule perturbation
Association: gene-small molecule perturbation associations by differential expression of gene following small molecule perturbation
Measurement: gene expression by L1000 assay

Increased expression (847):
CDPF1, ABHD4, INPP1, FHL2, BLCAP, IL4R, CYTH1, POLD4, DRAP1, H2BC21, XPC, TP53I3, FDXR, SERPINE1, FOSL1, LOC122526780, PRKCD, REXO2, FSTL3, MAP7D1, EPS8L2, TIGAR, HECTD3, PLK3, ZNF79,
RALGDS, PHLDA3, GPC1, SQOR, DDX27, GNAI1, MICAL1, RALB, DDB2, VAT1, IER3, LRP10, ITPKC, SPSB1, BECN1, SKIC2, DUSP6, EPHA2, ACADVL, CDIP1, CCDC86, TERF2IP, CALCOCO1, EXOC1, TRIB1,
MVP, GABARAPL1, UBE2Q1, TRIP10, NUDT9, AEN, PINK1, UBA1, PPP4R1, MICALL1, TICAM1, GORASP1, BTG2, PPME1, CNKSR1, TUBB6, FASN, ABCB6, RGL2, STAT6, AMPD2, ULK1, FHIP2B, ALDH3A1, GSDME,
VPS4B, LAMB3, RPS6KA1, ARID5A, CLTB, PSMD2, TUT7, SQSTM1, CCDC90B, ZMAT3, OSGIN1, TACC2, RIC8A, TBK1, RAP1GAP, CDR2L, MBD1, TSG101, ACOT9, HTATIP2, DHRS7, H2AC6, THSD1, SOCS2, TOMM34,
MAFG, TFE3, CEMIP2, ZNF337, RRAGC, EIF2B4, ZBTB17, WIPF2, TMEM50A, RABGGTA, NECAP2, OGDH, DNAJB2, IP6K2, TMEM131, OSBPL2, SRC, MARK4, DUSP14, TNFRSF10B, EGR1, SCRIB, GTF3C1, PLEKHM2, CLEC16A,
GTF2B, SOX4, LMNA, ABCC1, OFD1, ATG2A, KIZ, EIF4G3, BCAR3, TRIP4, ARHGEF3, SYNRG, PPP2R2D, MAPKBP1, CSK, ANKRA2, SIRT7, VPS37C, KDM6B, ELMO2, SEC24C, TRIM8, PGAP6, LOC124904942, BATF,
CSRNP2, FBRS, WDR13, POMP, ADRM1, RIOK3, DOK7, ATP6V1H, PFN2, KATNIP, FOSL2, CLK3, CHIC2, ORAI3, HSPBAP1, PLEC, AOX1, CXCL2, ABCC10, TMBIM1, SEC14L2, ATOSB, GABARAP, TXLNA, P4HA2,
INPPL1, ARHGAP12, PRDM4, S100A11, UBAP1, DUSP11, CYTH2, GADD45A, GDI1, OPLAH, SPATA20, CPSF4, DNAJB1, PYGB, SRPX, ZSWIM8, MDM2, HABP4, DYRK3, LIF, GSTT2B, GMIP, TXNRD1, MYH9, STXBP2,
PMP22, ZNF562, PLSCR3, TBC1D3G, SHC2, TIPARP, ZNF350, EIF6, COL7A1, BCL10, HEBP1, CCNL2, TNFRSF12A, YPEL5, RNF25, FAM50A, GIPC1, MKNK2, RNF103, SURF2, SMAD3, WASHC3, CHPF2, CIC, SLC75A1,
LRFN4, ANXA8L1, PAOX, CASC3, DYNC1H1, PPP1R13L, MCCC1, STX12, RIPK1, TLR4, ISG20, TMEM59, HDAC7, RABGEF1, SDC4, APPL2, ZNF432, NOL3, SPG11, MIDEAS, NAV2, DYNC1LI1, RAP1GAP2, MNT, LAMA5,
NINL, DGKA, GAK, TRAPPC12, SCPEP1, HSD17B14, RAB9A, RHBDF1, NBEAL2, KIAA0319L, SPANXB1, SMIM40, HADHB, RHOC, CAPRIN2, SUPT7L, HMGXB3, KCNK1, LOXL1, CD2BP2, POLL, CDH22, ASAP2, MINDY3, SLC67A1,
HTRA2, ZNF358, TRIP12, ZNF133, SS18L1, SNAP25, RBCK1, COQ10B, ADGRG1, ACTA2, PHF1, CABYR, SLC25A44, BSDC1, ZFAND5, MAP1LC3B, CCDC92, EML3, GPR153, SLC2A1, CCNL1, SYNPO2, DVL1, APOBEC3C, STXBP3,
CDS2, SH3GL1, CDC34, APOL2, RHOF, PCDHGA5, SH3BGRL3, RAB3B, PLXNA1, ARAP1, FOXO1, MEAF6, MPDU1, BASP1, KDM3A, PARP12, PDCD6IP, KIF3C, ZNF692, TRAFD1, HSPB1, GPRC5A, COL17A1, E4F1, SNCA,
KEAP1, CLBA1, HSPA4L, DCTN1, TGM3, SMURF1, VPS9D1, EVPL, BDH1, RCBTB1, LTBR, SYNGR3, MAP2K3, PMAIP1, TYK2, FNBP4, SLC25A22, DYNC1I2, NAT9, ZRSR2, RNF44, HMOX2, NOP10, EEF1A2, SESN1,
PLEK2, PNRC2, GTPBP2, ATF3, AMIGO2, RFNG, PALLD, PPP2R5B, INPP5D, EDN2, ZFTRAF1, AREG, CHD8, TNIP1, KIAA0040, RING1, GNB2, CNPPD1, ORMDL2, HGS, THAP4, RPS27L, SPANXA1, ERCC3, KRI1,
ZFHX3, ZNF197, POLR3E, CHMP1B, FXR2, AGAP4, PLXNB2, ZDHHC7, KIFBP, INO80B, ROM1, SAMD9, LAMTOR5, PLCH2, NEK9, TRAPPC14, KDM5C, NCF2, MTMR14, CDIPT, LIN37, PSMD13, GNL1, CYTH4, ADAM17,
CAPZA1, STAMBP, DENND3, INTS11, NOP2, SAFB2, MYOF, STK17A, SYNPO, SETBP1, MMP24OS, C2CD2, ERBIN, RUBCN, WDR47, S100A3, WHRN, EIF2B2, OPTN, SFXN3, BDKRB2, F3, TMEM40, LYPLA2, CPT1B,
PHC2, AP5Z1, AP1G2, UBR4, RELA, PPL, CDA, STOM, NLRP1, GPN2, DEPP1, PPP1R15A, SLC9A1, PORCN, THBS3, RIPK4, PRKD2, IRGQ, F5, RAB7A, NPPA, ID2, BCOR, DOK4, BTN2A1,
MAF, ABI1, NBR1, LOC102724023, CAVIN1, SCRN1, WDR46, SLC20A1, TRIM22, HSPB3, IRF7, MADD, SMUG1, RRP12, HSD17B3, SLC37A1, RPP38, MISP, PLEKHO2, TAX1BP1, KRT7, AHCYL1, BHLHE40, KDM4B, SP140L,
GPR87, DHX38, ENGASE, DNASE1L1, ECE1, ITPA, RAB11A, AUP1, ALDH3B1, TUFT1, WDR26, MSMB, PITPNM1, ZNF185, NPIPA6, SIN3B, TNFSF9, NADSYN1, DST, WDR6, ITGA5, LSG1, PSMD14, EIF4A2, MAN2C1,
SERTAD2, TWF2, VILL, COL4A5, YIPF3, ABCA7, CES2, SUPT5H, ATP6V0E1, MLPH, ZNF446, TFF2, BACH2, SUGCT, MAN2B2, PIEZO2, NCOA6, FAM131A, UNC45A, ELF4, TUBA4A, KCNA10, NAA60, TAX1BP3, PJA1,
ZSCAN9, PHLDA2, SLC35F6, ADGRE5, POMGNT1, IL18, MTCL1, IFI27, MOK, GMPR, KCTD9, MEIS1, STMN2, NEFH, CIB1, HCFC2, ELOVL1, CYB5R1, GIT1, LUC7L, ZFYVE26, CASP9, ITGAV, LOC127933115, ERCC5,
TRPM2, RIN1, YEATS2, ARHGEF18, ARHGEF5, KAT2B, MOSPD1, RNF40, RALGAPB, KLC3, CEND1, BCL2L1, KCTD17, TNIP2, SENP6, YTHDF1, FAM32A, PTK6, INF2, SGSM2, SUPT6H, ZYX, MED15, MINK1, MPRIP,
TOM1, EXOC7, TRIM45, ZNF219, PNMA8A, DYNLT1, CTDP1, REC8, NFKBIL1, ELAVL3, HLA-C, MGRN1, GOLGB1, FRMD4B, EXOC2, NSFL1C, RNF19B, DRAM1, RAB11FIP5, POPDC3, GBA1, TRIM38, MCL1, CDK11A, CYP4F11,
FKBP6, RMC1, PROCR, SNAP91, H2AC19, GRN, PSMB5, HCFC1R1, BUD31, ARFGAP3, TAF1C, LOC102724428, RIN2, CDKN1C, ABL2, PLEKHB2, INKA2, TOR4A, PTPN6, TOR1B, CCDC93, IPO13, GADD45B, NIT1, HSF2BP,
MYL12B, NCBP3, MSL1, IRF3, YJU2B, ATP13A2, C2CD3, TRIOBP, CEP170B, CXCL13, CLDN18, TDP2, PLD2, DNAJB4, RPH3AL, USP47, MICALL2, PDGFC, HLX, TNFRSF10C, TRAK1, PXDC1, NECAB3, KHDC4, ABR,
DTX2, BAG3, FURIN, TNFRSF1A, MAPK12, CD79B, PWP2, CROT, TSEN34, EXOSC4, PRKRIP1, NSUN3, NISCH, URGCP, EFHC1, PIGG, ADAM9, BMPR2, JAG1, NR1H2, TXNL1, IL2RA, GBE1, PI4KB, FAM53C,
ROGDI, DLGAP3, BAX, SFTPA2, CSNK1E, ATG4B, POLM, TMEM43, LRRC42, KRT32, ASCC2, HLA-A, METTL22, GNL2, TNFRSF8, SERPINB2, TNFAIP1, NEDD4L, KRT17, SLC6A7, CLIP4, IER2, NFE2L1, PDE8B, ALAS1,
PRDX1, CUX2, RIPOR1, NGFR, NT5C, ADAMTS9, CAMTA2, KLC1, EPS8L1, PCDHA10, PPP1R11, SART1, CLCN7, EMP1, WBP1L, ABCG1, MAEA, SRP14, INSL3, TTLL12, MUS81, ZNF593, ATP6V0D1, SHC1, ETFB,
GLRX, ARSA, KIDINS220, MUC5AC, PARP3, FTSJ3, NUP58, TMEM115, STX1A, TRIM68, UBE2H, TTC4, ATG4A, RIMBP2, PICK1, HLA-G, MOAP1, DEF6, LGALS3BP, SERPINB6, MAOA, CGB8, TBX3, BLVRB, FOSB,
TRIM33, TIMP2, SPAG7, CLDN4, LOC100652777, PTPRE, TOLLIP, ELL3, ZC2HC1A, MAFK, STAP2, ADGRD2, PER1, PIR, PSMB9, TSC2, LPIN2, TESK1, IGSF3, AOAH, ANGPTL2, ZC3H12A, WIPI2, TNFAIP8L2-SCNM1, IQSEC3,
MED9, HS1BP3, ARAP2, PAQR6, GCC2, GCNT3, ZNF514, CRLF2, MEGF6, SLC12A4, TM4SF1, HARS1, PRR14, TPPP, MAP1B, ANKZF1, SMIM29, CRNKL1, BICRA, RRAS, FLRT2, SARS1, IQSEC2, DYNLL1, BBC3,
LRRFIP1, RANGRF, ATP6V1G1, FMNL3, GTF2H1, AVPI1, ADAM8, IRX4, LPCAT3, CRISPLD2, CTTN, NADK, DYNLT3, RTF2, DDRGK1, RBP3, PTPRM, USP33, CNPY4, FABP4, SP100, YBX3, JAG2, C6orf89, USP15,
CYFIP1, ARFGAP1, PLEKHA6, MT1H, IFT57, DIP2A, BAG6, PDCD4, ZNF226, LILRA6, TEX10, PARP6, MARK3, MITF, CYP11B2, PTHLH, TGFA, NECTIN2, COA7, WDR11, NRDC, CEP164

Decreased expression (976):
MCM3, CCNA2, PLK1, CDC20, SPC25, CCNB2, KIF15, KIF4A, MAD2L1, LBR, CDC45, BIRC5, DLGAP5, TOP2A, UBE2C, OIP5, GINS2, NUSAP1, HMMR, ASPM, KIF20A, HAT1, CDT1, CDK1, KIF11,
PRC1, CCNB1, RFC4, KIF18B, APOA2, MIS18A, APOH, MCM10, PECR, TK1, CENPA, ASF1B, MCM5, PSMG1, EZH2, MYBL2, NCAPG2, TRIP13, PYCR1, CENPE, TTK, BORA, DCK, MCM6, AURKB,
NUCB2, CDCA3, ELOVL6, ARHGAP11A, PROM1, RPA3, TMEM97, LMNB1, VRK1, DHFR, NCAPH, USP1, FOXM1, CEBPA, HPRT1, GOLT1B, PIMREG, NDC1, CDC6, KIF14, FBXO5, NUP85, HMGB2, MTERF3, PGM1,
TPX2, NEIL3, ZWINT, SPAG5, SDF2L1, NDC80, GINS1, LSM6, PSRC1, CDC25C, RACGAP1, DEPDC1, ATAD2, NEK2, MCM7, PLK4, MKI67, RFC2, FIRRM, EXO1, HJURP, HADH, TRMT5, E2F8, RANBP1,
UXT, ELP4, LSM5, SNRPA, FEN1, STMN1, MSH2, DUT, FDFT1, CDKN3, RBMX, TMEM267, MCM4, PGAM4, WDR76, HMGCS1, PROS1, KIF23, DSCC1, POLE2, UNG, TIPIN, KIF18A, RFC3, SUV39H1,
KIFC1, MRPL11, PBK, DTL, PPIH, LSM2, SKA1, TMPO, DBF4, TDP1, CDCA8, RRM2, POLA2, CHAF1B, NUP205, TF, RAD51AP1, MANEA, CEP55, DONSON, BRCA1, CCNF, PARPBP, HMGA2, EHHADH,
SLCO4C1, FBL, TOMM22, CASP8AP2, BUB1B, EPB41L2, HERPUD1, CDC23, HMGN2, COX16, UCHL5, MELK, NUP155, NUDT1, POLR1A, FANCC, GGH, ZMYM1, CENPN, NCAPD2, CHAF1A, ARHGAP19, SRP9, H2AZ2, CXCL6,
CDC25B, C5, CENPM, SHCBP1, CENPU, MED21, CKS1B, CENPI, ITGB3BP, NUS1, CDK2, KPNA2, EBAG9, TOPBP1, PRDX4, IL17RB, POLE, PCLAF, ADI1, HMGCR, FANCG, LSM4, ERCC6L, RAD51, RMI1,
CENPQ, IPO5, RNF130, TAF5, KDELR2, HSPD1, TEX30, PTTG1, CLIC4, CETN3, WDHD1, BNIP3, STIL, HACD3, ECT2, RRM1, SHMT2, ALG6, LSM3, TBL1XR1, TOMM20, TMEM45A, GLDC, E2F1, SULT1E1,
NIF3L1, POLE3, BUB1, PDSS1, PTGES3, LRRC59, ISOC1, TMED2, EML4, NAE1, GGCT, KIF22, NUCKS1, HMGN1, GPN3, SFXN1, CEP57, MPHOSPH9, EXOSC8, NCK1, SEPHS1, ANP32B, DTYMK, TROAP, ZWILCH,
TEDC2, CENPS-CORT, CBX5, TMA16, TPK1, H2AZ1, SRP72, MTHFD1, ANP32E, AGXT, H2AX, SKI, PRIM1, POLK, RNFT2, RARRES1, PRKCB, ENOPH1, PLIN2, GALP, MNS1, ALG5, HSPB2, MRPS27, AURKA,
SNRPA1, AKR1D1, AUNIP, ZBED8, RPS4Y1, FANCI, CLN6, NUDT21, UGGT2, POLA1, SDC2, SCRG1, IARS2, CBX3, SLC25A13, CEBPG, TMX1, DET1, SRSF3, FZD7, EXOSC9, TUBGCP4, TUBGCP3, ABCG5, ANAPC10,
POT1, S100B, GIPC2, TAF9B, NDUFB6, SPDL1, RBL1, DEK, NSMCE4A, CHEK1, KNTC1, RAB33B, ERI2, UQCRC2, CWF19L1, ANKRD44, ATAD5, XYLT1, AIFM1, RNASE4, POGLUT2, FZD4, NUP37, VKORC1, TRA2B,
ANAPC15, AGGF1, RFWD3, NSD2, B4GAT1, SLC37A4, VAV3, DNAJC9, PYROXD1, UGT2B28, EIF5, TMEM243, TIMELESS, MSH6, SRD5A3, PXMP2, PDIA6, CCDC59, PAICS, BLM, SRBD1, MTRR, CPVL, SOAT2, CFAP20,
PHGDH, SLC27A2, FABP1, SMC4, RIDA, SLC2A2, PPT1, ALG3, C2CD5, SNRNP25, VCAM1, B4GALT6, CALU, CD53, CENPF, SIVA1, NUP54, APOM, RAD54B, HNRNPA2B1, KDELR3, OBI1, CDC7, FBF1, SF3A2,
IDH2, CHEK2, ASGR1, NUP93, GBA3, RPUSD2, SFMBT1, RBM14-RBM4, TRMT11, PCBD1, RBM3, ISOC2, KLHL26, HELLS, MCMBP, LIME1, CCNC, CSE1L, CHRNA5, ADH5, FABP7, SMC3, NOL11, GABRA2, CADPS2,
PUS7L, MSL2, SCD, HMGB1, TACC3, RSRC1, GINS3, NFIL3, P4HA1, ABCE1, ALDOC, UBA2, PSIP1, GATM, SERPINA7, SERP1, NMD3, TGDS, RABL3, NUDT2, CPB2, HS2ST1, CNIH1, A1CF, MRPL16,
CPED1, S100A1, SERPIND1, BRIX1, COG2, DPY19L4, CKAP2, TUBD1, NHP2, HSPA14, LMAN1, IFITM1, IFNAR2, MPC2, NPR2, TBC1D8B, PGCKA1, GDF10, AHSG, THAP1, MYC, ADTRP, MBNL3, FANCA, GNE,
ALDH8A1, DNAJB9, GPR88, MRPL3, DSN1, NABP2, PGK1, C8A, HNRNPA3, CER1, PDK3, GJB1, MAGOHB, MTTP, LIPC, WBP11, SLC33A1, SH3D19, CHI3L1, MATR3, SLC30A10, SAA4, USP39, NREP, MRPS2,
KHK, ADD3, RPIA, SLC25A1, STOML2, CARHSP1, TMEM38B, PLCXD1, ORC6, RAD54L, TMED10, UGT2B17, PHACTR2, SLC31A1, CDCA4, SLC25A10, GTSE1, CLEC11A, AK4, ITGB2, CREB3L2, RPN1, SRD5A1, MGAT4A, PAXIP1,
INPP5A, OXCT1, SEC13, GNG7, ZBTB5, BET1, CYP51A1, KIF20B, ZNF253, NASP, POLD2, DHCR7, LIAS, SPRY2, RFXAP, COL1A2, FGFR4, ADH6, NID2, KCNN1, PDIA3, ANAPC1, SRMS, DAZAP1, C1GALT1C1,
UGT2A3, CANX, NFYB, PDIA4, SELENOF, PSMA3, NLRP4, MIS18BP1, RBM12B, MAGEH1, DEFA6, CFI, ADISSP, TMEM209, IDI1, RTRAF, CKS2, SIPA1L1, PCOLCE, PTDSS1, NUBPL, CXCL12, TRIM24, IFITM2, HOOK1,
GPHN, MRPL39, COQ7, MRPL12, PAH, UGGT1, LDHA, HIRA, TRPC4, TFDP1, TMED9, TMEM183A, DNA2, MRPS30, NTAQ1, ZNF16, GEMIN2, MAGT1, CCT8, HSPE1, SEC63, TIMP3, FRAT2, GALK1, FXYD1,
FAM20B, BBOX1, MEX3D, STAG2, PIPOX, FN3KRP, DDX39A, MLEC, KANSL1, SELENOT, CBFA2T3, CETN2, QSER1, PARP2, MED7, SQLE, FXYD2, PIGK, HACL2, ZNF184, NCOA3, HMBS, PSMC6, EIF4EBP1, VIL1,
ASS1, PGM3, RAB27A, COQ3, SLC25A40, TXNDC5, CNPY3, SLC27A5, HSPA13, GMPS, UBR7, PDE3B, LOC124905557, DCLRE1A, ICMT, NPM3, MRPS7, YEATS4, RECQL, CXCL5, POLR3K, CACYBP, MLLT10, RGS7, ASRGL1,
SSR2, ST3GAL6, ARL6IP4, ELAVL1, PEBP1, CLMN, DPAGT1, IFIT1, BHMT, SPOUT1, EDNRB, FAM117A, RAD21, FGGY, SATB2, TEAD4, SCCPDH, GDPD5, DDX11, SERPINF2, METTL4, SERPINA10, BLMH, SLC7A9, YBX2,
MRPL48, KCNK5, GMPPB, CDK7, SLC17A2, APOC3, SNRNP40, RRP15, DCHS2, DGCR6L, NUP43, ERO1A, ADGRL1, EIF3K, NCAPD3, TMEM39A, HAUS3, UBE2D4, MED28, APOF, RCN3, TCTN1, PTMA, JAM3, MOGAT2,
MTREX, ENPEP, PIGR, ARL6IP1, CLINT1, GORASP2, MIS12, RAN, IMPA2, DHCR24, P2RY6, HNRNPAB, MAT2B, HAUS4, NME4, PSMD10, DARS2, DNMT3B, H1-10, OAZ1, FOXRED2, BCLAF1, NUDT3, MB, OGFOD3,
TRAPPC2L, PNLIPRP2, SNRPF, THAP7, NPM1, RPS6KA3, DNAJC3, HYDIN, ERLIN2, DIXDC1, LRRC19, WDR18, SSR1, GCSH, UQCRFS1, CYB5B, TRMT61B, RAPGEF5, PHB2, RMND1, NNT, RPL8, SYNCRIP, ACOT7, UQCRC1,
RPL18, ITIH2, KAT8, TXNDC15, SP8, DUS4L, SLC17A3, SERPINC1, UGT2B10, GPR19, GIN1, NOX1, RNF138, LAG3, SRPRB, SRSF2, THEM6, CCDC85B, ANXA6, AKR7A2, GPR176, PAPSS2, COMMD10, C4BPA, ARB2A,
NHEJ1, SMCHD1, ZNF551, NT5DC2, NUP133, HMGB3, MVD, SLC2A10, ATG5, POLR2D, YIPF5, NRF1, GUCY1B1, ENTPD7, SERPINA6, SARS2, TLR5, MBL2, RBBP4, CDK4, GPLD1, MMP13, ZNF107, NDUFV1, DTWD1,
UTP20, MAP3K1, BAG4, OXSM, AGPAT5, SGPP1, MTFR1, CP, UBE2J1, FLOT2, NPY1R, CDC25A, PITPNC1, DDX46, PSPH, PCIF1, IFRD2, ALG9, AIMP1, ERGIC2, EDIL3, RPN2, CLCN5, MANF, EIF2S2,
YIF1A, NCAPG, CD300A, GABPA, PRR5L, YWHAH, VTA1, COQ2, PHOSPHO2-KLHL23, HSPA9, TBC1D12, ALG11, ORC5, ACTL6A, SSR3, POMK, CCL16, PPIB, KCNJ8, TPI1, CEP43, TCERG1, ZG16, HSD3B1, GRB2,
THG1L, TYRO3, UBA5, RALGPS2, IPO7, MAP3K13, LZTFL1, APBA1, SULT2A1, ZNF652, ST8SIA1, GYG2, INTS14, TIMM10B, CDH6, COASY, OSGEPL1, ORC3, TRAIP, SLC2A4RG, RAD51D, FCF1, MAPK9, TOMM6, NDP,
COL3A1, CDKAL1, MOCS2, RAB4A, HSP90AA1, GFOD1, HNMT, AMBP, ILF2, CUL2, USO1, AP3B1, CLOCK, GCHFR, ZDHHC4, SYNE2, PLSCR4, GMDS, NBAS, IL7, HNRNPM, LOC124905743, ALDH18A1, ELP5, CLCA1,
ARL5A, ST6GAL1, SNRPD2, NEMP1, ZNF124, PURA, DCP2, GCAT, RCC1, OTC, ARTN, MYDGF, CLEC1A, CD200, LDAH, SRPRA, L1TD1, MRPL37, LY9, TM9SF2, U2SURP, EFCAB11, SDAD1, MYZAP, NLGN1,
LRIG3, DNMT1, NUP160, ARF1, DMBT1, EIF4E, ACE2, TAPBPL, PDF, ZNF329, ERBB3, IFITM3, COPZ1, NEK4, TNFAIP6, DOK5, CALB1, BOLA1, SOSTDC1, YIPF6, ATP5MC1, BCKDHB, FOXN2, SEC23A, KCNA3,
SLC35B1, PRUNE1, ATF6, EXOSC2, HOXB9, MYF6, HOXA7, SLC19A1, ABCC6, ALG8, NCKIPSD, CD33, UTP18, MYEF2, ACO1, GLO1, E2F5, REXO5, OPCML, SEPTIN7, AHCY, TMED7, SERPINA4, TIMM8A, THOC7,
CKAP5, SUV39H2, PABPC1, ARMC1, RNF144A, KCNK2, KAZALD1, SRSF7, SNX5, TMEM106C, TOMM70, COX11, ITGAE, ACTA1, REST, NOL9, PLEKHS1, ITIH3, TLK1, INHBE, ASGR2, CD320, FUT4, ZBTB14, MRPL23,
KBTBD4

Set: CRCGN015_HEPG2_48H:P22
dibenzo[a,h]pyrene 100.48 um perturbation at 48 h in HEPG2 (Carcinogenome)
